Organism: Mus musculus
Source: Enrichr library Drug Perturbations from GEO
Set type: genes differentially expressed after treatment with a drug or compound
Resource: http://www.ncbi.nlm.nih.gov/geo/

Up-regulated or higher (337):
Plaat3 Tuba1b Cacybp Arhgdia Mgst3 Niban2 Tubb5 Rpl37rt Kpna2 Ppp1ca Chp1 Eif3b Pcna Psmc2 Serpine2 Thbs1 Adamts1 Pim3 Rpl19 Paqr4 Xdh Rpl18 Hmgn2-ps1 Pdcd4 Flna
Gm8203 Gm5526 Fat1 Cul7 Taf9-ps Ccdc80 Eif3g Tomm5 Rps15 Timp2 Ywhaq Trim28 Gpat3 Cd9 Ier2 Psmb5 Egr1 Pcolce Rpl28 Rplp2 Prnp Cct3 Thy1 Rpl14-ps1 Npm1
Ube2c Snx17 Rpl8 Srm Emp3 Srp14 Rpl21 Tomm20 Skp1 Ang3 Gng10 Gas6 Nnmt Pcbp1 Ero1a Nop10 Pls3 Lgals3bp Eif4a1 Mrps6 Eif3d Agpat2 Rbbp7 Rps5 Psmc4
Nutf2 Igfbp7 Mat2a Lcn2 Serpinb6a Ctps1 Agt BC094435 Rpl10a Got2 Lgals1 H1f2 Ptges3 Hmgn1 Atp6v0d1 Emc2 Paics Rpl32 Eif5a Ranbp1 Gm8096 Hnrnpab Ear2 Fam117a Selenop
Wdr1 Ca5b Cst3 Cstb Odc1 Myl12a Tuba1a Cnih1 Ssrp1 Drap1 Rpl27 Tmem147 Prdx1 Rpl35 Aspn Atp6v1f Laptm4a Ghr Pnp Rps21 Cxcl1 Gm19579 Fkbp9 Cldn15 Phgdh
Oaz1 Prps1 Ptgs1 Mmp2 Vcp Rnh1 Gsn Akr1b1 Rpsa Slc25a4 H2az1 Col6a1 Gstp1 Pdcd5 Tmem126a Ppp1r14b Tbcb Txndc5 Cyb5a Aldh1a7 Eef1b2 Polr2g Vcl GM19420 Hexa
Nhp2 Rpl22 Actg1 Nedd8 Psmb4 Impdh2 Gm12191 H2ac23 H2-L Psma7 Cdk2ap1 Serpinf1 Hmgn3 Dhcr7 Lxn Pacsin2 Tns3 S100a8 Sem1 Cnbp Fgfrl1 Rpl3 GM20253 B2m Clca1
Rps13 Polr2l Rpl13a Crtap Tmem176b Degs1 Glud1 Snrpd2 Psat1 Gm5805 Pygb Psma4 Rps24 Lrrc59 S100a4 Vim Rpl24 Fkbp1a Gm6402 Cct5 Eif3i Nme2 Gm16409 Col6a2 Rpl13
Ear12 Gpx1 Cfl1 Nme1 Dctn3 Anxa1 Gsto1 Psmc3 S100a10 Prr13 Prl2c2 Errfi1 Ddb1 Plod3 C1qbp Eef1g Cdk1 Pkd2 Ddx39a Lsm3 Slc25a10 Naca Pebp1 Mpp1 Rps18-ps6
Prkar1a Hint1 Rpl26 Rps15a Ybx3 Rhob Sigmar1 Prmt1 Tma7 Plpp3 Ran Phb2 Rps10 Gas1 Slc29a1 Rpl6 Tspan3 Ppm1g Rps8 Dgat1 Gps1 Tmem120a Atp6ap1 Ifitm3 Rexo2
Rpl7a Phlda3 Pgrmc1 Psap Pin1 Rpn1 Gm10269 M6pr Tcp1 Elob Cyb5r3 Id1 Dynll1 Cct7 Cdkn2a Itgb1bp1 Bag1 Ear3 Dstn Rps3 Hsp90ab1 Pnp2 Rps27a Apex1 Npdc1
Gm6788 Lamtor5 Psma5 Vegfd Dhx15 Calm1 Rab7 Sgk1 P4hb Cav1 Snrpe Tmem165 Atp6v0c Hspa8 Cks1b Utp4 Arhgdib Cox14 S100a6 Pomp Bgn Anp32b Aprt Gm5643 Itm2c
Nop56 Morf4l2 Polr1d Tmx2 Cnn2 Ifitm2 Rrm2 Gm6756 Tmed9 Ptma Loxl1 Tmsb4x Lrig1 Prdx2 F3 Rpa1 Ndufb10 Ahcy Rpl11 Erh Snrpg Rbm3 Serpinh1 Tprg1l Scpep1
Rps27l Cbr3 Rpl36 Tspan4 Slc3a2 Rps11 Lamp1 Calr LOC630855 Cct6a Rpl14 Nbdy

Down-regulated or lower (263):
1200015M12Rik, 3000002C10Rik, 3930401B19Rik, A130040M12Rik, Abca1, Acaa2, Acadl, Acadm, Acads, Acadsb, Acadvl, Acat1, Aco2, Acox1, Adhfe1, Adig, Adipoq, Adtrp, Aifm1, Alas1, Aldh6a1, Aldh9a1, Aldoa, Anxa5, Aoc3,
Ap3s1, Apoc1, Apoo, Atf5, Atg101, Atp5f1a, Atp5f1b, Atp5mc3, Atp5me, Atp5mf, Atp5mj, Atp5mk, Bcat2, Bckdhb, Bhlhe40, Bkgd, Bnip3, Bnip3l, Bsg, C3, C78339, C9orf72, Ca2, Ca3, Cat,
Cav2, Cavin2, Ccng2, Cdo1, Cebpb, Ces1d, Ces1f, Cfd, Chpt1, Cidec, Clic4, Clpx, Col1a1, Col1a2, Col3a1, Col4a1, Col5a2, Copb1, Cox4i1, Cox5b, Cox6a1, Cox6b1, Cox6c, Cox7a1, Cox7a2,
Cox8a, Coxfa4, Cs, Cyc1, Cyp2f2, Dbi, Dbt, Dcn, Ddx3x, Decr1, Dgat2, Dipk1a, Dnajb9, Dnajc15, Gpt, Dpt, Dusp4, E430024C06RIK, Echdc1, Echs1, Egln3, Eno1b, Enpp2, Etfa, Etfb,
Etfdh, Fabp4, Fah, Fam162a, Fasn, Fcf1, Fdx1, Fh1, G0s2, Gapdh, Gchfr, Ghitm, Cycs, Gm10221, Gm10293, GM20309, Gm2606, Gm4076, Gm9790, Gnpat, Gpd1, Gpi1, Grhpr, Gstz1, Gys1,
Hadh, Hadha, Hadhb, Hibadh, Hibch, Hk2, Hp, Hsd11b1, Idh1, Idh3a, Idh3b, Idh3g, Idi1, Igf2, Igfbp4, Immt, Impdh1, Isca1, Itga6, Ivd, Kdm3a, Klf15, Kxd1, Ldha, Ldhb,
Dld, Lgals3, Lias, Lonp1, Lpcat3, Lpin1, Lpl, Ltc4s, Malat1, Map1lc3a, MARC2, Mccc1, Mdh2, Mdm2, Mif, Mmut, Mpc1, Mpc2, Mrap, Mt1, Mt2, Ndufa1, Ndufa6, Ndufa9, Ndufb11,
Ndufb8, Ndufb9, Ndufc1, Ndufs1, Ndufs2, Ndufs3, Ndufv1, Ndufv3, Noct, Nrbf2, Nrn1, Orm1, Oxct1, P4ha1, Pccb, Pcx, Pde3b, Pdha1, Pdhb, Pdk1, Pfkl, Pgam1, Pgk1, Pgm2, Picalm,
Pkm, Plin2, Plin4, Plod1, Pmpcb, Pnpla2, Pnpla3, Pnpla8, Postn, Pparg, Prdx3, Prdx5, Psma1, Rab5a, Rap1b, Rarres2, Reep6, Retn, Retsat, Rhoq, Rnf145, Rpl18a, S100a1, Cd36, Scd1,
Scd2, Sdha, Sdhb, Sdhc, Sec31a, Selenbp1, Sema3g, Spp1, Slc13a4, Slc25a1, Slc2a4, Slc35e3, Sqle, Sucla2, Suclg1, Syn2, Tceal9, Me1, Tecr, Thrsp, Tiparp, Tkt, Tmbim6, Tpi1, Tpt1,
Trp53inp2, Tspan12, Uba3, Uck1, Ufsp2, Ugp2, Uqcr11, Uqcrb, Uqcrc1, Uqcrc2, Uqcrfs1, Uqcrh, Wfdc21

Set: resveratrol DB02709 mouse GSE7111 sample 3496
Study: GSE7111
